# CRCGN016_MCF10A.WT.HP_24H:D14

Organism: Homo sapiens
Source: Harmonizome dataset Carcinogenome Chemical Perturbation Carcinogenicity Signatures
Set type: small molecule perturbation
Association: gene-small molecule perturbation associations by differential expression of gene following small molecule perturbation
Measurement: gene expression by L1000 assay

2,4,5-trichlorophenoxyacetic acid 33.66 um perturbation at 24 h in MCF10A.WT.HP (Carcinogenome)

Increased expression (23):
MAMLD1, CASP2, NOTCH1, DYRK3, SSR3, PPARG, OLFML2B, SPAG4, KDM5A, MTA2, ACAA1, NUTF2, CEPT1, GSTK1, WDR76, CTNNAL1, HNRNPL, RBBP5, GTF3C4, MOCS3, AGL, HYOU1, PRPF39

Decreased expression (33):
PCNA, CANT1, BASP1, DDRGK1, ARPP19, CHMP4B, ARID4B, S100A8, ITPA, CDS2, SNPH, SNRPB, SNRPB2, KIF14, MYOD1, CRNKL1, ESF1, IDH3B, ANKEF1, PANK2, ZNF133, MACF1, GNA14, TPSG1, GABRB3,
RXYLT1, NSFL1C, SLC7A5, CENPB, SNX5, KIF16B, CCNP, TCTA
